Organism: Homo sapiens
Source: CM4AI KOLF21J CRISPRi Gene Perturbation Atlas, Harmonizome

Up-regulated genes (260):
OR8A1, CCL20, MLLT1, COL14A1, TRIM7, GPR150, GATA2, SPHKAP, PDZD8, LMX1A, NTRK2, COX7B2, NYAP2, AGPAT1, WNT8B, SLC35G5, FAM107A, LHX2, SEC22C, CAMK2B, RBSN, MAPK11, JADE3, SPATA25, IDI2,
CCR1, POU2AF1, FBXW4, LVRN, MYOM2, ADH1A, HMGCLL1, KRT15, CYP19A1, PRXL2A, LORICRIN, EVL, WASHC2C, DGCR6, PTGER1, CGB3, CNGB1, ALG10B, SLC26A9, H2AC1, OR10A4, ZNF541, NT5C1A, CLEC4G, CDCP1,
OFD1, GRK6, EFNB2, SYN3, IBSP, UGT2B15, PCMTD2, CDC37, PCDHGB1, DHH, CFAP97D2, ZNF597, ERMAP, TCN1, CFB, PTPRC, TBX5, RAD21L1, TBPL2, EEF1G, ADAM7, SPDYE2B, GP1BB, PCDH8, TPBGL,
CYSRT1, RBX1, RGS21, ENDOU, ADGRE1, HHIPL2, TTC13, MYH7B, TAS2R46, KLHL35, KCNJ4, GPT, MSANTD5, SLC22A25, C11orf91, WNK2, LYVE1, ECHS1, EDN3, TRIM74, PARP10, CDH8, CTAGE9, SYT15, OAZ1,
ERICH4, TBX22, SLC12A6, DLX3, CLEC4C, TMCO2, RS1, STEAP4, WFDC6, FOLR1, NANOS2, SLC6A12, SARAF, EIF2S3B, CD27, PCDHGA3, ARHGDIB, CFHR1, ROPN1, HARBI1, PKHD1L1, ADORA3, GBP7, RAET1E, DHRS9,
ZBTB16, PRICKLE1, RPL30, C1orf87, MED20, CSAG3, IL24, GABRA4, NT5DC4, PRH2, CHODL, GCLC, SDR16C5, HLA-G, CSTPP1, PRDM6, ACOT12, GUCY2F, CD33, COLEC10, OR1L6, FAM221B, TCF21, MFAP5, CD209,
GPRC5D, NPBWR1, STPG3, STOML3, MTCP1, CFAP157, SNAPC1, OR2J3, FMR1NB, PIK3C2A, SLC30A4, EVA1A, CWF19L2, FCRLB, MDFIC, ERP27, AFM, TFR2, TTC9B, LRRC53, RBCK1, MRC1, NUDT16, RPL10, AJM1,
AMIGO1, TRPC5OS, BCO1, CHCHD2, FAM153A, CLDN16, DCT, EP300, COL6A2, OR2J2, ISL1, CIMAP1A, MRPL37, NR1H4, SMIM41, ABCA4, NCEH1, SCRT1, GALR3, SLC25A21, COG5, MYOCOS, VPS39, FETUB, TDRD9,
NTRK1, TIMM23, NHERF4, CABP7, BSND, RNF148, SIK2, FAM151A, STOX2, TMEM272, ABCA12, ARMS2, MVB12A, CHD4, FRG2C, PAG1, FBXO38, H1-6, AGPAT4, AOC1, CDH17, H1-8, CTAGE15, SPINK6, DGAT1,
NSG2, KLK2, CD22, DDB2, NXF3, SPATA31A1, LDOC1, CDH1, CCBE1, MPP4, PRRT4, RPL8, ZC3H11C, TMEM128, FOXO3B, SGCZ, DUXA, CD53, LPCAT4, PADI1, SCG2, SYT9, SSMEM1, DIPK1C, SPATA2,
ERVV-1, MAPK1IP1L, HCN1, CPSF4L, C2orf66, PCDHA2, FAM168A, DPP9, TBX20, ASGR2

Silenced gene: MTA3
